Gene set: Hydroxyfasudil_HepG2/C3A
Species: Homo sapiens
Database: Harmonizome dataset Tahoe Therapeutics Tahoe 100M Perturbation Atlas
Description: Hydroxyfasudil perturbation in HepG2/C3A cell line (Tahoe Therapeutics)
Set type: drug perturbation
Association: gene-drug perturbation associations by differential expression of gene following drug perturbation
Measurement: gene expression by RNA-seq

Increased expression (100):
SERPINA1, SERPINA3, PLCB1, ITGA2, AKAP12, HSP90AA1, DSPP, SVIL, IGFBP1, HSP90AB1, SLC38A2, ENO1, MBNL2, FOXP1, HIVEP2, C3, TF, DCBLD2, SAMD4A, TIMP1, IGF2BP2, FRMD5, FAM107B, DST, APLP2,
ASPH, PDLIM5, DIAPH1, GBE1, JMJD1C, CRIM1, CRY1, ATXN1, RPL11, SRRM1, MBNL1, PAWR, DUSP6, BCL2L1, SRGAP1, RPL21, TNS1, FAT1, SYNE1, ERC2, GMDS, AFF1, PITPNC1, LIMS1, DOCK4,
PABPC1, RPL3, LPP, GRB10, DSTN, TCIM, CCN2, SON, AHR, SPTBN1, UBR4, KYNU, ARHGAP9, RAB3B, CNKSR3, CPE, PPP1R12A, KTN1, ANKRD11, ARIH1, CSGALNACT2, TBC1D8, UACA, CCNY, MACF1,
FOSB, VEGFA, KALRN, BCLAF1, POTEF, RASA2, HSPA1A, SPATS2L, ASAP2, SRRM2, CCL20, PPP3CA, GPC6, FHL2, ACTR3, RALGAPA2, RNASET2, ITGA6, GAREM1, BNIP3L, VCAN, HOMER1, CCDC88A, RB1CC1, NR3C1

Decreased expression (100):
APOB, GPC3, SERPINE1, TPT1, ACSL4, ERRFI1, FN1, SCD, IGF2, ATP1B1, NKD1, MDM2, APOA2, A2M, LRMDA, FNDC3B, FBF1, RPL35A, ELL2, ROBO1, HSPA5, UBE2D2, RBM39, RPS24, NPAS2,
VPS54, IER3, RPLP1, NDRG1, HSP90B1, TRIM26, BHLHE40, MSI2, PEG3, EML4, TMEM123, RPL37A, RPL31, NCOA7, GNAS, RPS27A, TNFSF14, KDM3A, ITPR2, ZMYND8, ARL6IP1, RPL34, MBNL3, RPL38, ITIH2,
HIF1A, GNB1, RPS29, KDM7A, ABCA1, SOD2, MAN1A1, COBLL1, SNTB1, LMAN1, RPL4, TM4SF1, HDLBP, SDC2, DDX5, B4GALT5, IGF2R, CANX, LOC112694756, RPS8, IRF2BP2, ARFGEF2, PRRC2B, PEG10, AMBP,
NPR2, ATP11A, MAP3K2, GPAM, TFPI, PUM2, RPS21, H3-3B, TMEM181, CFB, FBXO11, ST6GAL1, GFPT1, SLC7A2, PTP4A1, RAB7A, RRBP1, SLC6A14, STAU1, FOXN3, NFIA, ERO1A, SPRED2, ANGPTL8, CHST15
